# Menscs Inhibit Hcc 5-Hmc GSE120158 1

Organism: Homo sapiens
Source: Enrichr library RNAseq Automatic GEO Signatures Human
Set type: genes differentially expressed between conditions of a GEO RNA-seq study

Up-regulated or higher (250):
ABLIM3, AC006538.4, ACOX1, ADAMTS6, ADSS1, AGPAT2, ALPK2, AMPD3, AP000769.1, APOC1, APOC4-APOC2, APOL1, APOL2, ARHGAP29, ARSD, ATP6V1F, ATP7A, ATP9A, BAZ2B, BCAS1, BMF, BMPR2, BP-21264C1.1, BRWD3, C19orf53,
C2orf15, C8A, C8B, CADPS, CALCOCO1, CAPNS1, CASP4, CCDC92, CD109, CD24, CD3D, CD68, CETP, CHRNB1, CHST15, COL3A1, COQ5, CPT1A, CTD-2542C24.14, CTHRC1, CTSS, CTSV, DDR1, DENND2B, DLG4,
DMTN, DNAH17, DNAH5, DNAJB13, DST, DUOX2, DYNC1I2, DYNC2I1, DYNC2LI1, ENTPD5, ESPN, F11R, FAM110C, FBXO17, FGB, FGD6, FRMD5, FZD5, GAL3ST1, GOLPH3L, GPC6, GRAP, GSTO2, H6PD, HCAR1,
HMOX1, HP, HPR, HR, IFITM1, IFITM2, IGF2, IGFBP4, IGFBP5, IL13RA1, IL1R1, IL32, INHA, IRF9, ITGA1, ITIH4, KCTD11, KIAA0319L, KIAA2012, KIZ, KLC4, KLF7, KRCC1, L1CAM, LDLRAD1,
LEAP2, LGALS1, LINC03040, LIPC, LMCD1, LOXL2, LSP1, MAPK13, MARCKS, MATN3, MEA1, MEIOB, MMP11, MNMIP1, MOGAT3, MPZL2, MPZL3, MT2A, MTMR11, MTR, MTRNR2L10, MTRNR2L3, MVP, MXRA7, MYL6,
NIPSNAP1, NPM1P8, NR3C1, NREP, NRP1, NSMCE1, NTAN1, OBSL1, ORAI3, ORM1, ORM2, PAPPA, PBXIP1, PDGFB, PFKP, PHF11, PHF21A, PHLDB2, PIAS2, PIGZ, PLA2G2A, PLCB1, PLEKHA1, PLEKHA2, PPFIBP2,
PPL, PPP1R21, PPP1R3G, PPP1R9A, PRKAA2, PTAFR, PTGDR2, PTPRF, PTPRM, PTPRN, RAB42, RALGAPA2, RBBP8NL, RBMS2, RBP1, RGS10, RIN2, RNF146, RNF213, ROBO1, ROBO4, RP1-182O16.1, RPL34P33, RPSAP28, RTN4RL2,
RUSF1, S100A16, S100A6, SAMD4A, SCN1B, SDC3, SDC4, SEMA4B, SERPINA3, SERPINB1, SERPINB6, SERPINE1, SERPINE2, SERPING1, SFXN3, SGK1, SH3YL1, SHH, SIL1, SIT1, SLC28A1, SLC2A10, SLC2A14, SLC39A10, SLC44A3,
SMIM14, SNX10, SOCS3, SPINK1, SQOR, SRCIN1, SUMF2, SYT11, SYT8, TAGLN2, TANC1, TBX15, TCAF2, TCIM, TGFB1I1, TGM2, THNSL1, TIMP1, TLCD2, TMC3, TMEM106B, TMEM141, TMEM37, TMEM45A, TMEM51,
TMEM59, TMEM59L, TMSB4X, TNFRSF19, TNNC1, TNNI2, TP53INP2, TPM4, TRAK1, TRAM1, TTC39C, TUBB1, TUBB2B, UACA, UGP2, VCAN, VMP1, VSIG2, VTN, WBP1L, ZBTB4, ZER1, ZNF189, ZNF608, ZXDB

Down-regulated or lower (250):
DHX30 CLUH USP2 MRPL4 COL2A1 ATP5F1D VARS1 SCLY H2AZ1 SETD1A PLXNA1 CLIC4 FGFR1 EBNA1BP2 TCP1 UQCRFS1P1 CDK4 TRIM27 CCDC85C ANTXR1 STMN3 ZNF114 PHGDH PYCR1 DGAT1
PPIF SNRPA1 UGDH PSAT1 SURF4 METTL21A CTIF HMGA1 LYAR TRABD ITPKA NME1 PLEKHG3 ABCB10 COA6 PPP5C MCUR1 GADD45GIP1 REPIN1 ENTR1 NIPA2 RIOK1 GEMIN5 RRS1 WDR81
GATA2 EIF4EBP1 NDUFC2-KCTD14 PRMT2IP AIRIM PSMB6 TRAIP ARAP1 SLC5A11 DLK1 BAHCC1 MT1G PIR FKBP4 ZNF593 PTGR1 TOMM40 HNF1A MARS1 ZNF512B BTN3A2 RP4-569D19.5 RAB15 TIMM13 TUBGCP3
MID1IP1 PKNOX2 DPPA4 IGDCC3 ARMC6 TATDN2 PCNT GATA4 PRELID1 HCFC1 ZHX1 TTLL12 PPRC1 BAG2 CTPS1 SLC25A33 MAP2K2 PIK3AP1 TXNRD1 CDK2AP1 POLD2 RALY AUNIP YARS1 GPX2
ACOT7 TUB MRPL34 PCDH9 NOP56 BTBD7P1 PLK1 SLC16A10 BTBD9 NOP2 EPHX1 IFRD2 NOL11 ASF1A FOLR1 CD320 ECI1 SSX2IP RFLNB POLR3H LTV1 HYCC1 LDHB SLC1A4 PLD6
GLA CHCHD10 NSUN2 FGFRL1 TFAM PM20D2 ATP13A1 SLC22A3 LOC102724594 UBE2C SLC6A6 PITHD1 MSX1 LIN28B ST3GAL4 SULT1A4 TPST2 ASNS PDP2 ACSS1 NUP188 CFAP298 ABCE1 SAPCD2 PA2G4
ADH6 CHERP MT1F CCDC86 AKR1C2 PSG2 PWP2 TMEM38B NOP16 CAPN15 SRXN1 PDF AKR1B10 UBE2S DUS1L TWNK SMLR1 HES6 SULT1A3 ATAD3B ATP1B3 GARS1 GSR ARL10 C1QBP
NOLC1 GCLM COASY DDC SCMH1 PUSL1 CTD-2369P2.12 SALL1 CLPB UBBP4 AEN PRDX1 TIMM44 ZBTB46 OAZ1 NCR3LG1 HSPH1 SBDSP1 UTP18 PGD MARS2 FARSB NQO1 MVB12B YDJC
PTCD1 CSK FTL MLXIPL PALS2 GSTA1 MRPS34 BOP1 TBX2 DNAJC3 SDF2L1 DDX39A NCLN CXXC1 SLC26A1 HIRA DDX56 PRKCA JTB ID3 MAPK12 DCXR CLCN2 CTC-487M23.8 SLC25A39
FOSL1 MTA2 PCSK9 LRAT LINC02693 LCMT2 MRPL16 RP11-44M6.3 ZBED10P CPN2 EMC8 AL358113.1 SRM CHORDC1 PNO1 AKIRIN1 NALF2 MRPL12 RP11-325O24.5 TRAF4 GCNT2 AURKAIP1 DCUN1D5 SULT1A1 TMED5

Study: GSE120158
